Organism: Homo sapiens
Source: Harmonizome dataset NIBR DRUG-seq U2OS MoA Box Gene Expression Profiles
Set type: drug perturbation
Association: gene-drug perturbation associations by differential expression of gene following drug perturbation
Measurement: gene expression by RNA-seq

Increased expression (14):
- ARHGEF39 (Rho guanine nucleotide exchange factor 39)
- RHOG (ras homolog family member G)
- TRIM56 (tripartite motif containing 56)
- GCNA (germ cell nuclear acidic peptidase)
- C19orf33 (chromosome 19 open reading frame 33)
- ROMO1 (reactive oxygen species modulator 1)
- STUB1 (STIP1 homology and U-box containing protein 1)
- NDUFA11 (NADH:ubiquinone oxidoreductase subunit A11)
- RPLP2 (ribosomal protein lateral stalk subunit P2)
- RPS15 (ribosomal protein S15)
- CXCL8 (C-X-C motif chemokine ligand 8)
- PHPT1 (phosphohistidine phosphatase 1)
- SSR4 (signal sequence receptor subunit 4)
- RPL37A (ribosomal protein L37a)

Decreased expression (19):
- EIF5 (eukaryotic translation initiation factor 5)
- RNASE3 (ribonuclease A family member 3)
- SRFBP1 (serum response factor binding protein 1)
- PGM1 (phosphoglucomutase 1)
- FBXW2 (F-box and WD repeat domain containing 2)
- HOOK3 (hook microtubule tethering protein 3)
- BAG1 (BAG cochaperone 1)
- RAB5IF (RAB5 interacting factor)
- ACTG1 (actin gamma 1)
- RPL11 (ribosomal protein L11)
- ATMIN (ATM interactor)
- MAGEA6 (MAGE family member A6)
- YBX1 (Y-box binding protein 1)
- BNIP3L (BCL2 interacting protein 3 like)
- FLYWCH2 (FLYWCH family member 2)
- UBE2A (ubiquitin conjugating enzyme E2 A)
- DMWD (DM1 locus, WD repeat containing)
- CDK6 (cyclin dependent kinase 6)
- KCMF1 (potassium channel modulatory factor 1)

Gene set: BD-70-PH02_10uM
Dose=10uM (Novartis)
